GGCX
Homo sapiens, CM4AI KOLF21J CRISPRi Gene Perturbation Atlas, Harmonizome

Up-regulated genes (255):
ZMYND10, UBXN1, RASL11A, IGFBP7, SOAT2, AMN, BNIP1, NMBR, NCKAP1L, GRID1, KCP, NLRP5, SLFN13, IL7R, TNFSF14, OXER1, RTL8B, KPNA4, PDZRN4, PRDM1, SLC6A2, CABCOCO1, PPP2R2B, GABRB1, CYP2C8,
KCNJ1, EOMES, FBXL22, IL17REL, FETUB, TAS2R31, DAGLA, SYNCRIP, CEACAM16, TBPL2, SPECC1, C10orf67, THEMIS, LRRC32, ADRB2, KCNMB1, TTLL2, GRPR, CLEC19A, KCNAB2, OCM, C15orf62, CCNB3, PLVAP, SAXO5,
CIMAP1B, HTR3C, CCDC170, EFCC1, SMARCB1, PTPN22, SEC63, CST1, CX3CR1, GDPD4, GABRR1, C16orf54, MORC4, PNLDC1, RIIAD1, ERBB2, SMIM5, ATP13A5, HTD2, BOLL, CRYBB2, SPAG6, DUXB, RGS8, HRH4,
OLFM2, POU3F2, SAG, SAA1, TMEM176A, TRADD, NAGLU, ZNF831, TLR1, B4GALNT1, CETN3, HOGA1, MST1, CENPF, RGPD1, PTGFR, SLC9A1, CX3CL1, INTS14, TGM7, RAB13, PAGE4, COQ4, ZAN, SPRR2F,
KLHL41, PHOSPHO1, ADORA1, ABCA4, FRMPD2, FCN1, HIF1AN, ALAS2, SLC52A1, GDPD2, COL5A1, CXorf58, ATP13A4, NPPA, PCDHB13, SNX5, SDAD1, SLC2A7, PIGZ, CEACAM20, IL21R, VMA12, DMP1, PDCD4, CCER2,
IL31RA, CPNE9, NR1I2, APBB1IP, GNG5B, CHMP2B, HSD17B3, PNMA5, CNTN3, CALM2, CXCL1, TRIM17, CCDC70, CSTL1, ERMN, MYL3, UPK1B, NWD1, KLRK1, RPEL1, ETNPPL, ARL5A, KIF2C, TXNDC9, LRRC38,
CELF3, PARN, NOX1, H4C14, HRC, RNF17, MS4A15, ZSCAN4, HIPK3, CCL5, SNAP25, FGF4, GZMM, DTHD1, ADRB3, SLC28A2, PRSS57, LIPH, FCF1, FHL3, FMR1NB, LHX8, SAMD11, SHD, SCRT2,
FERMT2, AKAP8L, PATE1, CNGB1, TMPRSS12, TAS2R19, MPP4, ACBD4, ANKMY2, CMTM2, ERO1A, ERVV-2, SPG21, ZPLD1, ADGB, PDE7B, GATA3, RANGAP1, SHE, USP24, CPEB1, FGF21, SLC22A11, ZNF222, PPY,
TUBB8B, ZNF69, CYP26A1, MYLK, GPR20, ADAMTS18, VSIR, NEURL3, ZC3H11B, CYP2E1, IL2RB, C11orf91, JRK, P2RX3, SCN3A, WFDC6, CCDC190, PARL, C13orf46, MRM3, LCN12, MAP3K7CL, FRG2C, ZYG11A, HAUS4,
SLC4A5, COX8C, FAM187B, NACAD, DNPH1, AKNAD1, GOPC, EFCAB12, NAA60, CA9, CXCL13, SIGLEC10, INHBC, UBOX5, PTGS1, SLC39A2, PRPF39, HSPB2, LRRC56, ARX, RAB7B, SPATS1, MEIOSIN, TNFRSF25, SPDEF,
GH1, SPATA25, TBC1D3I, NUP35, FAM3D
